Gene set: CPD002 MCF7 6H-prenylamine lactate-10.0
Species: Homo sapiens
Database: Enrichr library LINCS L1000 Chem Pert
Set type: genes differentially expressed after treatment with a drug or compound
Resource: https://clue.io/

Up-regulated or higher (61):
NPDC1, TBX10, HSPG2, IL6ST, PVALB, ACKR1, WSB2, CCND1, TAX1BP3, MT1G, PPFIBP2, XK, G3BP1, PIGF, WASF3, NRIP3, EXT1, AKAP13, PPIA, NR0B1, COPS8, CYP2A7P1, NPTX1, TDRD3, GYG2,
NBR1, AKTIP, WNT7A, NCR3, PDE4DIP, NR2E3, ITGB2, CEP76, NR0B2, ATN1, NPTN, ASAH1, TEX10, BLTP2, RENBP, IL22RA1, JUN, ZNF821, ZNF10, ACOX3, UBQLN2, AOX1, TGM1, IL17RC, AP3S2,
DEFB1, ITPR1, HNRNPA3, MTMR7, NOS3, ALG12, DHX38, MAP2K2, CLPTM1, HTR5A, MEIS3P1

Down-regulated or lower (37):
ABHD2, APMAP, ARFIP1, ARHGAP25, ARTN, ASMT, ATP2B2, BNC2, CAMKK2, CCDC25, CDC14B, CDH16, DENR, DKK3, DPYD, DYRK1A, ENPP1, ERG, ESRRA, FASN, FBXO38, FKBP4, GATA3, GOLPH3L, GPRASP3,
HLA-DRA, HNRNPH2, HNRNPL, IFNGR1, MAPK13, NALF2, NUP93, PIN1, PLEKHJ1, SLC25A13, TADA3, TMEM230
